Organism: Homo sapiens
Source: Enrichr library RNAseq Automatic GEO Signatures Human
Set type: genes differentially expressed between conditions of a GEO RNA-seq study

Up-regulated or higher (250):
SCHIP1, ABCC9, MPDZ, TVP23C, TULP4, CHP2, HLA-B, DELEC1, ARHGAP24, ARSG, PLA2G4C, CRYBB2P1, CCDC30, GRIK5, ZNF808, CDH10, FGF13, CCND2, ACSM2A, RSPH1, CTCFL, STAT4, NR3C2, KHDC1, GCG,
FSTL5, RBPMS, GATA6, HSH2D, ALCAM, RNF180, MGST1, RP11-848P1.9, PLAG1, THRB, GCNT7, SCG5, ZNF85, ADAMTSL3, CFAP70, PRSS23, ZNF442, NFIA, KLRD1, GLI3, PLEKHA2, PABPC1P11, MCF2L2, ATXN1, CFAP91,
ELAPOR1, ARRDC3, RDH13, MAOB, RBMS2, LPP, MXI1, TMEM176A, EFCAB6, CORO2B, SLC30A2, TMBIM1, ANXA2, CTD-2311M21.2, ZNF83, ZBTB20, GRB10, ZNF737, MBD5, ZNF154, SH3BGRL, ETFB, PACRG, KCNMA1, TRIB1,
AKR1B15, NPC1L1, LRRC4, ZNF160, DMD, TMEM176B, CACNA1A, MTRNR2L6, GLB1L3, STAT6, LRRTM2, TMEM229B, SPRED3, KIAA1328, ZNF320, DYNC1I1, ZNF682, ZNF736, NPAP1, ZNF814, ZNF365, RP11-226E21.4, ANKUB1, RASGRP1, TIGD1,
KYNU, SH3BP5, RP11-646I6.3, PCDHGB6, PHF11, PGR, HPS1, PRDM5, VWDE, DYNC2H1, MPV17L, TRIM38, CFAP92, KIAA0040, AP000769.1, CCDC80, KIAA1549L, PCDHB16, SLC25A21, HLA-C, TNFRSF1A, ZNF471, GUCY1A1, VGLL3, COBL,
H2BC21, NLRC5, INPP5F, TFPI, GRIA3, ITGA2, GPX3, ERVW-1, CYP3A5, CARINH, CYP4V2, GNG7, CTSO, ME3, KCND3, RASSF5, SEMA5A, NPIPB4, CUBN, TTR, GC, APOH, BCAS4, MTRNR2L8, MTRNR2L1,
HNF1B, RNF217, ZNF665, SEC14L6, DIP2C-AS1, ABLIM1, PCDHGB2, MTRNR2L11, TRPS1, KCNB1, HSD17B2, GDA, PLAAT3, WHRN, DYRK4, PCDHB14, KLF10, TRDMT1, FRRS1L, SH3D19, ZNF429, TIMP1, NOPCHAP1, CC2D2A, HNRNPA1P54,
RP11-255H23.2, CLIP4, PARVA, ZNF649, CCDC9B, APOL4, AC000367.1, PARP14, SMAD1, SHC4, TSPYL2, POF1B, OLA1P3, ANKRD20A19P, ZNF117, SCGB2A1, PTPRJ, NPAS2, RP11-484L7.2, MTRNR2L10, FAM228B, DNHD1, KIAA0825, PRKCE, C4BPB,
RASGRF1, ZNF844, ZFP36, RDH16, GTF2IP7, INTU, CD55, MAML3, ASPA, ABCA9, EFCAB5, ZNF483, EVA1C, STK33, KCNIP1, TSPAN6, SLC1A6, GPRASP1, FGGY, POU5F2, ABTB3, GABARAPL1, NECTIN2, RP11-403I13.4, PCDHGA4,
DDX60L, TTN, H2BC4, CACNB4, SLC12A8, ZNF347, CALD1, RP11-176H8.1, B4GALNT2, MX1, ARFGEF3, PCNX2, ZNF493, ZEB1, LAT2, MAP3K7CL, SLC19A3, TMEM106A, MTRNR2L12, GRIA2, AC008072.1, RASEF, CEACAM19, ZNF826P, ZNF91

Down-regulated or lower (250):
ABHD8, AC007325.4, AC009133.22, AC243587.1, AC255361.1, ACTRT2, ADAMTSL1, ADCY8, ADGRB2, AHCY, AKR1C3, AKT1, AL034550.1, AL513523.1, AL513523.2, AMIGO2, AMN, ANK1, ANKS4B, ANXA10, APOB, APOC3, ARID3A, ASB9, ASCL2,
AURKB, BRINP1, BRSK2, C11orf21, C19orf48P, C1QL1, C2CD4C, CACNA2D1, CAMKV, CARHSP1, CBLN1, CBX2, CBX8, CCHCR1, CCNE1, CCNF, CDC34, CDC6, CDH16, CDH4, CDK2, CDKN2C, CDT1, CDX2, CENPB,
CENPH, CHAF1A, CHST2, CIB2, CLDN18, CLRN3, COCH, COMP, CSAG1, CSAG3, CTB-63M22.1, CTC-260E6.2, CTD-2192J16.17, CTNNBL1, CTXN1, CXCL14, CYS1, DBF4, DBN1, DHFR, DISP3, DPYSL5, DSCR8, DSN1, DUSP9,
E2F2, E2F8, EBF1, EBF3, EBP, ECEL1, EEF1A2, EFNB1, EMID1, EPPK1, ESPN, FANCA, FANCE, FBXO5, FGFR3, FOXB1, FOXD1, GALNT18, GINS1, GIPC2, GJC2, GPR153, GPR160, GRK5, GRK6,
GUCY2C, HADH, HCN2, HES6, HIRA, HMGN2P5, HMSD, HPCA, HPGD, IDH2, IGDCC3, IGDCC4, IGF2, IGFBPL1, IGSF11, ISX, JSRP1, KCNH7, KHSRP, KIFC1, LCN10, LIN28B, LINGO1, LMNB1, LMO4,
LPAR4, LRFN2, LRRC45, MAFA, MAGEA12, MAGEA2, MAGEA2B, MAGEA3, MAGEA6, MAGEA9, MARCKSL1, MAZ, MCM2, MCM4, MCM6, MDGA1, MEX3A, MEX3D, MFAP4, MGAT4B, MGME1, MME, MMP17, MMP23A, MMP24,
MXD3, MYBL1, MYO7B, NCAPD2, NCAPG2, NETO2, NEURL1B, NKX6-3, NOP56, NOP56P1, NRGN, NTN3, OSBP2, PACSIN3, PANK2, PAQR4, PAX5, PCNA, PCSK9, PDX1, PGF, PHETA1, PITPNM1, PKMYT1, PNMA3,
POLD1, POLE, POLRMTP1, PRODH, PRPS2, PTPRU, RAMP1, RANBP1, RBBP7, RBL1, RECQL4, RFC4, RFLNB, RIPPLY3, RMI2, RNASEH2A, ROR2, RP11-1415C14.3, RP11-162P23.2, RP11-217O12.1, RP11-326A19.5, RP11-343C2.11, RP11-80H5.5, RPL36A-HNRNPH2, SACK1E,
SAMD1, SAPCD2, SBK1, SCRIB, SF3A2, SFRP1, SGCD, SHOX2, SIX3, SLC16A1, SLC18A3, SLC25A13, SLC27A2, SLC38A3, SLC7A9, SLCO4C1, SLFN13, SNRPB, SOX11, SOX12, SOX4, SOX8, SSTR5, STRA6, SVOP,
TAFA4, TAFA5, TCF19, TENM3, TGFBR3, TK1, TMEM132A, TMPO, TMSB15A, TMTC1, TOR4A, TSPAN5, TUBB2B, TYMS, U2AF2, UGT2B7, UHRF1, UNC5D, VAX2, ZFPM1, ZNF302, ZNF598, ZPLD1, ZPR1, ZWILCH

Set: Age-Dependent Gene Changes Islets GSE57973 3
Study: GSE57973
